Organism: Homo sapiens
Source: Enrichr library LINCS L1000 Chem Pert
Set type: genes differentially expressed after treatment with a drug or compound
Resource: https://clue.io/

Up-regulated or higher (74):
ABL1 ACBD3 ADRA1A AKIRIN2-AS1 AKR1A1 AMOT AMT AMZ2 ARHGAP28 ASCL1 ASPH ATN1 BATF BLVRA CA12 CACNA1D CACYBP CBFA2T2 CBLL1 CCL17 CCL8 CCR3 CCR9 CDC20 CDK10
CDK2 CDS2 CFAP45 CHRDL1 CIAPIN1 CIZ1 CLCN7 CLPX CLTA CR2 CRISP1 CYP2E1 DLGAP1 DLGAP4 DMPK DNAJC9 DR1 DSG2 ECEL1 EP400 EPRS1 EPS8 FOXM1 GHR GMNN
GNB5 GNG5 GNL3L GPR12 HBS1L IFT122 IGHM IL16 ITGB3 KLHL22 KLHL23 MAP2K2 MSH6 MTMR7 NAXD NCR3 NOTCH1 NR2F6 PTK2B SMC1A ST3GAL6 STK10 TENT4A XK

Down-regulated or lower (19):
ABCA5, ANXA11, ARSL, BLK, BMP8B, CCDC9, COX7C, CPA2, DOCK6, DRAM1, EPHA2, FAM222B, IDS, PRR5, SNHG20, SUB1, TRMT5, ZNHIT3, ZSCAN2

Gene set: CPC006 A375 24H-pimozide-10.0
